Organism: Homo sapiens
Source: Enrichr library LINCS L1000 Chem Pert
Set type: genes differentially expressed after treatment with a drug or compound
Resource: https://clue.io/

Up-regulated or higher (195):
ABCB1, ACKR1, ADAMTS1, AGR2, APOD, ARC, ATF3, ATP1B1, ATP6V0B, AXIN1, BAG3, BANK1, BBX, BIRC3, BLNK, BTG1, BTG2, C4BPB, CALB1, CAPN6, CCL19, CCN2, CCND3, CCR7, CD55,
CD69, CD72, CDC25A, CDK5R1, CDKN1A, CDKN1C, CDKN2AIP, CGA, CHPT1, CKS2, CLU, COL11A1, COQ10B, CRABP1, CREM, CSRP2, CST1, CTH, CXCL13, CYLD, DDIT3, DHRS2, DHRS9, DLK1, DLX2,
DNAJA1, DNAJB1, DNAJB4, DNAJB9, DUSP1, DUSP14, DUSP2, DUSP5, DUSP6, EDN3, EGR1, EGR3, F2RL1, FABP1, FHL1, FOS, FOSB, FOXO4, FYB1, GADD45A, GADD45B, GATA2, GATA3, GCH1, GEM,
GPR88, H1-2, H2BC12, H2BC12L, H2BC6, H2BC7, H2BC8, H4C8, HBB, HBEGF, HERPUD1, HMGCS1, HMOX1, HSD11B2, HSPA6, HSPB8, HSPD1, HSPE1, HSPH1, HTATIP2, ID2, IDI1, IER2, IER5, IGHM,
IGL, IKZF1, IL32, IL6, IL7R, IRF4, ISG20, ITK, ITM2A, JMJD6, JUNB, JUND, KCTD5, KDM5A, KLF2, KLF4, KLHL21, KLRB1, KRT20, LAMP5, MAGEA3, MAGEA6, MAP1LC3B, MCL1, MCOLN1,
ME1, MICB, MIR22HG, NEDD4L, NELL2, NEU1, NFAT5, NR4A1, NR4A2, NR4A3, ODC1, PAX5, PDE2A, PIP, PLAGL1, PMAIP1, PNP, PPARG, PPP1R15A, PRR5L, QPRT, RAB29, RAD9A, RASA4, RCAN1,
RGS16, RGS2, RHOB, RYBP, S100P, SC5D, SCGB1D2, SCGB2A2, SCML1, SELE, SERPINF1, SERPING1, SFN, SIK1, SLC20A1, SLC26A3, SLC38A1, SNX11, SPIB, SPTLC2, SQLE, SRSF7, TAC1, TCF4, TCL1A,
TERF2IP, TFF1, TFF3, TPSAB1, TPSB2, TRAC, TRAF4, TRBC1, TRIB1, TSPAN13, TSPYL2, TUFT1, TXNL4B, UCP2, UGCG, UGT2B28, VCAM1, XIST, YPEL5, ZFP36

Down-regulated or lower (91):
ABCA1, ABCE1, ACTA2, ADAM9, ADD3, ANPEP, ARHGAP29, ASPM, B4GALT5, BHLHE41, C1orf116, CADPS2, CCNA2, CENPF, CHI3L1, CLIC4, COL1A2, CRABP2, CRIP2, CSGALNACT1, DDIT4, DDX3Y, DLGAP5, DPYSL3, FAT1,
FLRT2, GABRP, GJA1, GPRC5B, GRB10, GSTP1, HEATR1, JAG1, KANK1, KCTD3, KDM5D, KIF20A, KLHL9, KRT7, LGALS3BP, LRIG1, MMP12, MYOF, NEFH, NEK2, NFIB, NLGN4X, NOTCH2, NRN1, NRP1,
PFKP, PLN, PON2, POSTN, PPP1R3C, PRKDC, PSD3, PTGS1, PTX3, RAB13, RAB38, RASA1, RGCC, RNASE1, RPS4Y1, RRS1, S100A8, SDC4, SIRPA, SKIC2, SLC16A3, SLC2A5, SLC7A7, SPOCK1, SPP1,
ST6GAL1, STEAP1, STEAP3, SULF1, TACSTD2, TAGLN2, TIMM9, TLR4, TMEM47, TNS1, TNS3, TOP2A, TRIB2, VEGFA, YME1L1, ZIC1

Gene list: LJP005 HS578T 24H-withaferin-a-10
